Organism: Homo sapiens
Source: ChEA3 benchmark signatures
Content: genes that go up after a single transcription factor is knocked out, knocked down or overexpressed (GEO study)

Genes (339):
PGK1, VARS1, TSPAN3, NUCLEOLIN, KPNB1, BZW1, MARVELD1, HSPA9, MAL2, ENO1, NOC2L, PRC1, DHFR, ATL3, CLU, DDX21, FDPS, DIAPH1, SQLE, SLC22A5, NR2F6, PTGES3, ARPC1B, VIM, AKAP1,
CCT8, CBLN2, HSPA4, YARS1, COLGALT1, ANP32B, DKC1, PTGFR, CHPT1, HSPD1, HSP90AA1, PRDX1, SSB, SMC1A, IFIT2, ID3, FKBP4, BLTP2, PPP1R14B, SLC3A2, SUPT16H, STARD4, HDGF, PPIA, CDK1,
SEMA3C, SERP1, MAP7D1, SLC7A2, HADHA, RAN, SFT2D2, DNAJA1, RPSA, HAX1, EPHX1, STIP1, BAMBI, EIF1, NPM1, NUP210, PHB2, KDELR2, TMED2, ATF4, ACLY, CYCS, HNRNPU, NME2, H2AZ1,
GOLIM4, DHX15, ATP5F1B, CLUH, EPRS1, YWHAG, SMN1, LRRC59, EIF4A1, SLC31A1, JUN, RNF187, RPS16, LAD1, POLD2, DHCR24, XPOT, SLC25A21, ATP13A3, ALDOA, CACYBP, HSPA8, FDFT1, SET, LDHB,
GAGE1, CKB, PPA1, CALR, SLC7A5, MBNL1, HSPA5, ADD3, MYO19, LMNB1, POMZP3, PPIB, HSP90AB1, DAZAP1, EGR1, ELOVL6, RPN2, DHCR7, XRCC6, ITPRID2, CYC1, SLC1A5, NARS1, SLC39A14, PABPC4,
TPI1, GLO1, EIF6, OAZ1, LIMCH1, SACK1H, GCN1, SND1, UGT2B4, PRMT5, SEL1L3, CCT5, HSPA1B, GLB1, PRRC2C, ATF3, PSAT1, GARS1, NPC1, SDC1, AHCTF1, CANX, POLE3, SLC25A3, EIF3B,
HMGA1, FADS2, EI24, ACSL1, CDC6, RPS17, RPL8, SRSF3, SRPRB, HNRNPD, SCARB1, P4HB, EIF2S3, TSPAN13, CLDN7, SERBP1, HS2ST1, CCT6A, CYB561, EIF3C, DDX39A, RPS9, RPL18A, BOP1, RPS19,
JAG2, MMP15, EGFR, IRF2BP2, SHMT2, PRKDC, LDHA, HMGCS2, SSR3, SIGMAR1, IARS1, RPL23AP42, SLC7A11, PES1, PDCD11, MLEC, PPIF, RCC1, RSL1D1, IDH1, EIF4G1, LARS1, C1QBP, RDX, BRD2,
FAM120A, ATP2A2, SURF4, JPT2, GOT2, PRKCD, LARP1, INSIG1, SLC25A5, DSG2, LPIN1, CS, TUBB2A, PARP1, PDIA6, PSMD2, EIF4H, UGT2B15, MT-CO2, SLC7A1, ACTB, HNRNPA2B1, ST3GAL1, MKI67, PTMA,
NES, PAICS, ABCA3, MCM4, TIMELESS, COPZ1, HNRNPM, HSPB1, PSMD3, HNRNPDL, SYNCRIP, TARS1, IER2, PDIA4, NCAPD2, HNRNPF, AHCY, MGST1, BAZ1B, RPL22L1, RPL19, PFN1, AARS1, MYH9, TUBA1B,
RPN1, SRSF2, DNAJC11, NOLC1, HMGCS1, NPIPB5, SMC4, ALDH1A1, EIF3I, UCK2, IMPDH2, GNAI1, H2AX, FARSA, CCT3, ATP1A1, SNRPB, FADS1, TSR1, LRPPRC, CPT1A, VDAC1, CTSH, TXNRD1, KPNA2,
MYBBP1A, PGAM4, RANBP1, TCP1, PCBP1, GMPS, ASNS, GTF3A, PRELID1, EIF5A, BTN3A3, PTBP1, LONP1, FEN1, PABPC1, NFIC, NAA50, HNRNPC, STT3A, KTN1, RCN1, JUND, UBA52, MCM7, PRUNE2,
MTHFD2, SRMS, MYC, TUFM, PLEC, SEC61A1, SPAG5, SFPQ, UGDH, EWSR1, MT-ND4, PA2G4, AP3D1, HSP90B1, FTH1, SLC25A10, NOP58, HDAC2, CYP51A1, SREBF2, TFRC, YBX1, PHGDH, CDV3, RPLP2,
MAZ, ATP1B1, AMD1, MARS1, HYOU1, PYCR1, TRIM28, GSPT1, NQO1, RPS2, HERC3, GAPDH, MTDH, XBP1P1

Experiment: HNF4G OE LNCAP HUMAN GSE85557 RNASEQ UP
